# LJP006 BT20 24H-BI-2536-0.37

Organism: Homo sapiens
Source: Enrichr library LINCS L1000 Chem Pert
Set type: genes differentially expressed after treatment with a drug or compound
Resource: https://clue.io/

Up-regulated or higher (68):
RRAGD, NTRK2, TIAM1, CPE, RHOB, ATF3, H2AC6, COL2A1, SLC25A4, DLK1, DUSP14, BEX1, CALM1, CHST1, SOX9, TFAP2A, PTGDS, CDKN1A, WSB1, MFAP3L, CREG1, SAT1, SERPINI1, PDLIM5, ENPP2,
AMDHD2, ITGA7, HLA-DQA1, IFI6, COX6A1, H2BC5, KPNA2, ALDH2, DDX3Y, GJA1, REEP1, H2BC6, RPS4Y1, MYO1B, STXBP1, SELENOP, UBE4A, H1-2, ENO2, MEIS2, H2BC4, TECPR2, MTSS1, H2BC12L, SLC6A8,
PRUNE2, FUCA1, DUSP5, NAV3, MKNK1, TPST2, TUBB2A, GPM6B, CCDC85B, CADM1, EGR3, H3C10, EFNB2, CHI3L1, H2BC12, PRAF2, MID1, H2BC7

Down-regulated or lower (81):
- ADGRG6 (adhesion G protein-coupled receptor G6)
- AKR1C1 (aldo-keto reductase family 1 member C1)
- AKR1C2 (aldo-keto reductase family 1 member C2)
- ALDH1A3 (aldehyde dehydrogenase 1 family member A3)
- AMIGO2 (adhesion molecule with Ig like domain 2)
- ANXA1 (annexin A1)
- ANXA3 (annexin A3)
- APOD (apolipoprotein D)
- AREG (amphiregulin)
- ATF5 (activating transcription factor 5)
- BHLHE41 (basic helix-loop-helix family member e41)
- BST2 (bone marrow stromal cell antigen 2)
- BZW2 (basic leucine zipper and W2 domains 2)
- CASP4 (caspase 4)
- CBR3 (carbonyl reductase 3)
- CDC45 (cell division cycle 45)
- CEACAM6 (CEA cell adhesion molecule 6)
- CRISP3 (cysteine rich secretory protein 3)
- CRYBG1 (crystallin beta-gamma domain containing 1)
- DDIT4 (DNA damage inducible transcript 4)
- DENND1B (DENN domain containing 1B)
- DPYD (dihydropyrimidine dehydrogenase)
- EFEMP1 (EGF-like fibulin extracellular matrix protein 1)
- EIF4A1 (eukaryotic translation initiation factor 4A1)
- EIF5A (eukaryotic translation initiation factor 5A)
- FCHO1 (FCH and mu domain containing endocytic adaptor 1)
- FN1 (fibronectin 1)
- FSTL1 (follistatin like 1)
- FXYD5 (FXYD domain containing ion transport regulator 5)
- GPRC5A (G protein-coupled receptor class C group 5 member A)
- ID1 (inhibitor of DNA binding 1)
- IFRD2 (interferon related developmental regulator 2)
- IGFBP5 (insulin like growth factor binding protein 5)
- IGFBP6 (insulin like growth factor binding protein 6)
- IL13RA1 (interleukin 13 receptor subunit alpha 1)
- IL1R1 (interleukin 1 receptor type 1)
- IL1RN (interleukin 1 receptor antagonist)
- IL7R (interleukin 7 receptor)
- INHBA (inhibin subunit beta A)
- ITGB6 (integrin subunit beta 6)
- JADE2 (jade family PHD finger 2)
- KMO (kynurenine 3-monooxygenase)
- KRT18 (keratin 18)
- KRT4 (keratin 4)
- LGALS3BP (galectin 3 binding protein)
- MME (membrane metalloendopeptidase)
- MPO (myeloperoxidase)
- OLFM4 (olfactomedin 4)
- PDGFD (platelet derived growth factor D)
- PLAAT4 (phospholipase A and acyltransferase 4)
- POSTN (periostin)
- PRKCD (protein kinase C delta)
- PRNP (prion protein (Kanno blood group))
- PSCA (prostate stem cell antigen)
- PSMB8 (proteasome 20S subunit beta 8)
- PTK7 (protein tyrosine kinase 7 (inactive))
- RARRES1 (retinoic acid receptor responder 1)
- RNF167 (ring finger protein 167)
- S100P (S100 calcium binding protein P)
- SERPINB2 (serpin family B member 2)
- SERPINH1 (serpin family H member 1)
- SLC11A2 (solute carrier family 11 member 2)
- SLPI (secretory leukocyte peptidase inhibitor)
- SORBS3 (sorbin and SH3 domain containing 3)
- TAGLN (transgelin)
- TAGLN2 (transgelin 2)
- TFPI2 (tissue factor pathway inhibitor 2)
- TGFBI (transforming growth factor beta induced)
- TIMP1 (TIMP metallopeptidase inhibitor 1)
- TMPRSS2 (transmembrane serine protease 2)
- TNFAIP6 (TNF alpha induced protein 6)
- TPM1 (tropomyosin 1)
- TRIM14 (tripartite motif containing 14)
- TRIM22 (tripartite motif containing 22)
- TSKU (tsukushi, small leucine rich proteoglycan)
- TSPAN8 (tetraspanin 8)
- VCAN (versican)
- VGLL1 (vestigial like family member 1)
- WNT5A (Wnt family member 5A)
- XIST (X inactive specific transcript)
- ZFP36L2 (ZFP36 like 2 zinc finger CCCH-type)
